# AKT1.AKT2.AKT3 CPC014 PC3 6H:BRD-A11706664-001-01-1:10

Organism: Homo sapiens
Source: KEA3, L1000FWD kinase drug targets library
Content: genes that change under drugs that target the kinase (L1000)

Genes (450):
PXDN, KLF6, PLPP2, AUTS2, CCNA1, CYFIP1, TREM1, NKX2-2, PIK3C2B, ARHGEF2, VAPA, CEBPZ, COL6A1, CNOT4, RER1, CCNB1IP1, IGFBP4, PTGS2, KRT1, ST6GALNAC4, AMD1, ITM2A, EMP3, TMEM158, STK26,
ASNS, BIN1, SPON2, CAPN3, SLC7A11, IGKC, TUBB2B, CDKN1B, SOX9, FAIM, SOX10, SARS1, FBN2, SLC1A4, LYRM2, PIP, SLC25A36, HMGA1, JUND, SDC2, CXCL8, IRF9, AARS1, ACKR3, CXCR4,
IFRD1, LRRC8D, TP53I3, YARS1, IL6, XPOT, GALNT12, RPF1, STX1A, NEFL, NR3C1, CCNL1, TSC22D2, APBB2, PHTF2, RAB1B, GCH1, ANXA3, ZC2HC1A, IFIT1, KIZ, FNTA, CLIC4, TARS1, MSN,
PAK1IP1, MTPAP, CYP27B1, TIMM9, CELF2, TEX10, ELK3, EYA1, GYG2, CTH, KLF9, TASOR2, NEAT1, DDIT4, H2AC25, HBEGF, RRM2, RUNX1T1, DACH1, MX2, LMO2, BAG3, PXMP2, BMP2, H1-0,
FOXG1, PRKCB, FGF13, ME1, FAM111A, CAV2, DEGS1, CDKN2C, HSPA1A, CDK6, LARP6, FZD6, NRIP1, SOBP, CD59, CXCL10, CHST1, DSP, DNAJC12, WNT5A, RRS1, PKP2, GAA, STC2, DNTTIP2,
JAG1, THBD, SEMA5A, HOXB7, MYC, AREG, CP, ANXA5, IGF1, PEG3, ABHD2, BRD4, NFIL3, STIP1, ITGB3, INHBA, ZFP36L2, EGFR, CADPS2, PLIN2, ATP6V1D, GTPBP4, NID2, EHD3, ANO1,
SLC39A4, EPHA3, BEX3, MEOX2, CD9, SLC16A3, ARHGEF3, MARS1, FN1, DEK, GLUL, ITM2C, EPN2, REG1A, MAGEH1, TAL1, DPYSL2, ZNF140, SEZ6L2, ABAT, PLAU, TPM1, CALB1, VEGFA, CSTA,
SPINT2, UCP2, COL1A2, CCL20, ATF4, GYS1, RIPK2, DNAJB9, CXCL2, TAF9, GARS1, NUPR1, SAT1, ATF5, CD55, IL1R2, RHOBTB1, HPGD, COPS7A, AZGP1, ISG20, HSPA13, NT5E, TLK2, MAGED1,
SCNN1A, EID1, SERPINB2, NEK7, PERP, RBCK1, RAP1GAP2, ST6GALNAC5, SERPINB1, BAD, ADAMDEC1, GNA13, SNAI2, ZNF586, DBI, UBE2S, SST, SPTBN1, STK32B, IL1RN, RRP12, P4HB, VDAC1, PRDX1, WTAP,
AKR1C3, EIF5A, TFPI2, FKBP5, DDIT3, IRS2, AR, PCK2, SLC38A4, PLBD1, CDKN1A, PHACTR2, CAV1, CYP1A1, ZNF91, PGK1, TCEA1, MUC5B, UBR7, HSPA2, BCAP31, SRP72, FKBP11, DNM1L, ATP2B4,
F3, BTG1, TIMM22, MCAM, CXCL3, SELENOP, MECOM, PER2, TPM2, TRIB3, PHGDH, KLF7, TRD, DPYSL3, HEY1, PPRC1, DOCK10, IFRD2, ZNF165, TUG1, HIP1, SERPINH1, AGT, IFI44L, QPCT,
NFKBIA, FASN, CKS2, WARS1, MFAP5, DNAJC4, TSC22D3, STEAP1, DEPTOR, DNAJA1, IDH2, SMYD2, IL20RA, CD99, ANXA6, AQP3, ACTG2, RNASE4, HIRA, CHIC2, SLN, ATF3, ZNHIT6, IGL, KIF5C,
JUNB, TRIM22, SINHCAF, TGIF1, TNS3, RAB15, LBH, GPM6B, GADD45A, CRNKL1, HSD17B6, ASMTL, BST2, NTRK2, SYNM, NDRG1, HOXB2, DCLRE1C, LRRC17, IFITM1, TMEM176B, HERPUD1, POLR1D, CGRRF1, NGDN,
KLF5, FBXO11, DDX28, WFS1, SORBS2, ALOX5, SYBU, SLC7A7, ALCAM, KRT17, IGFBP5, MGP, SCD, NEDD9, ZNF22, H4C3, MTHFD2, ARL4A, GNG11, MLPH, CEBPG, LIMCH1, FGF9, CBS, PUS7,
KCNS3, TLR4, CLPTM1, CEMIP, TMEM176A, IL17RB, TGFB2, GLG1, FASTKD5, THBS1, SEPTIN8, NT5DC2, ALMS1, UBE2E3, ABLIM1, PMAIP1, UPP1, DKK1, SIX3, COG2, TIPARP, SEH1L, KAT6B, XBP1, LMO4,
VAMP1, KHDRBS3, RPP38, ETS2, SOD2, MAK16, MACF1, H3-3B, EIF1B, ABCC4, ARG1, RTN3, CXCL14, LYRM4, CCR2, CALM1, UBAC1, AIM2, LAMC1, TBC1D9B, APOD, NXT1, F5, PBX3, ANK2,
PTX3, PKM, ITGA6, TFDP2, PCK1, HSPA8, GADD45B, SGK1, LTF, TBC1D31, MNT, PIN1, DDX21, HOXA10, EREG, TACC1, EIF5, SLC1A1, AQP1, TWIST1, COL6A2, IPO13, GSN, IL1A, SCAF8,
TTC4, ROBO1, LOXL2, CD44, JMJD6, WAC, EFEMP2, HAT1, KAT2B, GANAB, SLC7A1, S100P, CCND1, CPE, AK1, CD24, ENO2, FOXO3, KRT2, HSPA6, BHLHE41, SLC38A1, TICAM1, PROM1, APLP2
